Organism: Mus musculus (genes given as human orthologs)
Source: ChEA3 benchmark signatures
Content: genes that go down after a single transcription factor is knocked out, knocked down or overexpressed (GEO study)

Genes (174):
MIR450B BARX2 MIR302D H2AC4 LEFTY1 PVR KRT19 BHLHE40 PTRHD1 ZC3H12D GLP1R PCNP SOX11 JAM2 CPM MIRLET7G LRRC63 DLEU7 PCBD1 XKR7 TNFSF9 ERO1A H4C6 HPCA GAP43
ANKRD37 GRXCR2 KIR3DL1 CREB3L3 INSIG1 ADM ZIC5 ADAP1 SNORD1B NUPR1 GPR152 SIM1 MAGOHB STC2 IL2 SLC10A4 KRTAP19-1 MTCL3 NPVF MIR302C PRELP KRT16 CFAP70 RSPO3 LRRC23
RAG2 HAO1 TPI1 BNIP3 SMS KIF23 SMTNL2 SLC51B HIGD1A CIART ALKBH5 DNAH12 EDN1 PFKL PGM2 VAMP7 MYH6 ZSWIM2 PEX2 LRRC10B GPR22 PRTN3 CDYL CRLF3 AGTR1
TOR1AIP2 FAM50B PDGFC PLN DDIT4 LDHA MS4A2 SMAGP SAA2 CRIPTO HMCES KCNMB4 GPR84 CCDC89 CDH12 DNMT3L IFITM1 ADAMTS6 ZFP57 CLDN24 TRH DMRTC2 SLC25A2 TAF9B GUCY2EP
PFKP NAP1L3 SCP2D1 FOXP1 ACKR5 KLF8 NPC1 EGLN3 SPHKAP FBXL17 NDRG1 UPP1 SST ACTRT3 PCSK9 TFRC DCC PGK1 CXCR6 MTSS2 SKIL FAM162A SLC38A3 PRXL2C LRRD1
NDUFA9 MYL3 PKP2 G2E3 RASSF10 SALL1 IQUB PADI1 MEIOB KLF10 MIR25 A2M MRPL34 NR0B1 CRYGB SERPINB7 IGFBP2 TRPC1 ARL14 TMEM209 MAGEA5P MTMR11 PLOD2 MPZL2 RCOR2
TDO2 STMN2 SLC16A3 PMP2 LRRN4CL PCYT1B BBS12 ALDOC H2AC6 RDH16 SHC1 P4HA1 FCHO1 RSPO2 GTF3C2 TTPA NOS2 RND2 SMPX HAMP ZIC2 KLF4 IQCJ PRELID2

Experiment: SATB2 OE MOUSE GSE17490 CREEDSID GENE 2227 DOWN
